serotonin-3311
Homo sapiens, Harmonizome dataset CMAP Signatures of Differentially Expressed Genes for Small Molecules

Set type: small molecule perturbation
Association: gene-small molecule associations by differential expression of gene following small molecule perturbation
Measurement: gene expression by microarray

Increased expression (98):
- SLC4A4 (solute carrier family 4 member 4)
- NPR1 (natriuretic peptide receptor 1)
- PILRA (paired immunoglobin like type 2 receptor alpha)
- STK17A (serine/threonine kinase 17a)
- GPC1 (glypican 1)
- LLPH (LLP homolog, long-term synaptic facilitation factor)
- ADAM22 (ADAM metallopeptidase domain 22)
- ELSPBP1 (epididymal sperm binding protein 1)
- PRKCE (protein kinase C epsilon)
- REM1 (RRAD and GEM like GTPase 1)
- ADAM2 (ADAM metallopeptidase domain 2)
- CFLAR (CASP8 and FADD like apoptosis regulator)
- SLC4A7 (solute carrier family 4 member 7)
- TIMM8A (translocase of inner mitochondrial membrane 8A)
- ARHGEF12 (Rho guanine nucleotide exchange factor 12)
- CA5B (carbonic anhydrase 5B)
- RNFT1 (ring finger protein, transmembrane 1)
- ICOSLG (inducible T cell costimulator ligand)
- CYP2A7 (cytochrome P450 family 2 subfamily A member 7)
- GRIP2 (glutamate receptor interacting protein 2)
- HTR1B (5-hydroxytryptamine receptor 1B)
- CASP2 (caspase 2)
- LATS1 (large tumor suppressor kinase 1)
- RBM5 (RNA binding motif protein 5)
- PTCRA (pre T cell antigen receptor alpha)
- FOXN3 (forkhead box N3)
- SPTLC2 (serine palmitoyltransferase long chain base subunit 2)
- INKA2 (inka box actin regulator 2)
- FN1 (fibronectin 1)
- HPSE2 (heparanase 2 (inactive))
- IL17RC (interleukin 17 receptor C)
- CYTH4 (cytohesin 4)
- RGS14 (regulator of G protein signaling 14)
- ONECUT2 (one cut homeobox 2)
- DYNC1LI2 (dynein cytoplasmic 1 light intermediate chain 2)
- GNAT2 (G protein subunit alpha transducin 2)
- GUSBP3 (GUSB pseudogene 3)
- IL6ST (interleukin 6 cytokine family signal transducer)
- RAB3B (RAB3B, member RAS oncogene family)
- RALGPS2 (Ral GEF with PH domain and SH3 binding motif 2)
- GOLGA8A (golgin A8 family member A)
- SSTR5 (somatostatin receptor 5)
- TPP1 (tripeptidyl peptidase 1)
- ATP6V0A2 (ATPase H+ transporting V0 subunit a2)
- TMEM63A (transmembrane protein 63A)
- ZZEF1 (zinc finger ZZ-type and EF-hand domain containing 1)
- ZCCHC14 (zinc finger CCHC-type containing 14)
- COX6A2 (cytochrome c oxidase subunit 6A2)
- RCBTB2 (RCC1 and BTB domain containing protein 2)
- CBFA2T2 (CBFA2/RUNX1 partner transcriptional co-repressor 2)
- PITX1 (paired like homeodomain 1)
- MTHFR (methylenetetrahydrofolate reductase)
- KCNN1 (potassium calcium-activated channel subfamily N member 1)
- PIM2 (Pim-2 proto-oncogene, serine/threonine kinase)
- ZNF589 (zinc finger protein 589)
- EGR1 (early growth response 1)
- SRP72 (signal recognition particle 72)
- NT5M (5',3'-nucleotidase, mitochondrial)
- EGFR (epidermal growth factor receptor)
- LSP1 (lymphocyte specific protein 1)
- CUZD1 (CUB and zona pellucida like domains 1)
- FGF22 (fibroblast growth factor 22)
- ATM (ATM serine/threonine kinase)
- KCNMA1 (potassium calcium-activated channel subfamily M alpha 1)
- BBS9 (Bardet-Biedl syndrome 9)
- MAPRE3 (microtubule associated protein RP/EB family member 3)
- APOE (apolipoprotein E)
- ETV5 (ETS variant transcription factor 5)
- SIRT4 (sirtuin 4)
- CNOT4 (CCR4-NOT transcription complex subunit 4)
- TUBBP5 (tubulin beta pseudogene 5)
- UPK2 (uroplakin 2)
- ARC (activity regulated cytoskeleton associated protein)
- DNAAF1 (dynein axonemal assembly factor 1)
- FANCA (FA complementation group A)
- ALMS1 (ALMS1 centrosome and basal body associated protein)
- SLC22A17 (solute carrier family 22 member 17)
- PCDHA5 (protocadherin alpha 5)
- MRPS12 (mitochondrial ribosomal protein S12)
- UGT8 (UDP glycosyltransferase 8)
- SULT4A1 (sulfotransferase family 4A member 1)
- PNRC1 (proline rich nuclear receptor coactivator 1)
- ATPAF2 (ATP synthase mitochondrial F1 complex assembly factor 2)
- ZNF34 (zinc finger protein 34)
- GRM8 (glutamate metabotropic receptor 8)
- NEK1 (NIMA related kinase 1)
- MTRF1L (mitochondrial translation release factor 1 like)
- CCL19 (C-C motif chemokine ligand 19)
- AGFG2 (ArfGAP with FG repeats 2)
- RBFA (ribosome binding factor A)
- SLC1A2 (solute carrier family 1 member 2)
- CYP1A1 (cytochrome P450 family 1 subfamily A member 1)
- GNG4 (G protein subunit gamma 4)
- SPON1 (spondin 1)
- TFAP2A (transcription factor AP-2 alpha)
- XRCC4 (X-ray repair cross complementing 4)
- SKI (SKI proto-oncogene)
- ASB1 (ankyrin repeat and SOCS box containing 1)

Decreased expression (99):
A4GALT, ACTL8, ADM, ALS2CL, ASAP1-IT1, CA5BP1, CACNA1H, CALML5, CAMK1, CBX4, CBX7, CDK3, CHKB, CLCF1, COQ6, CORT, CRY2, CRYBB2P1, CTC1, DCP1A, ERCC6, ERN2, FAAP24, FAM169A, FHOD1,
FLCN, FLVCR2, FOXN2, FRK, FURIN, GCNT1, GLS2, GNG7, GPR143, H2AC8, HLA-DMA, IFT140, IL12RB1, IRF7, ITPKB, KDM7A, KREMEN2, LARP6, LRIG1, LY6D, MACO1, MAST3, MUL1, NIPAL2, NPIPB15,
NUP42, NUP62CL, OTUB2, PARPBP, PCDHB13, PCDHB8, PDPR, PER3, PIGQ, PIK3C2B, PLCXD1, PLEKHF1, PMEL, PREX2, PTDSS2, PTK6, RIN2, RNF39, ROM1, RSPH14, SGCG, SIDT1, SIRT6, SLC25A23, SP1,
STARD3, STX5, SYCP2, TCTA, TESC, THBS3, TM6SF1, TMC7, TMEM120B, TMEM184C, TMEM209, TMEM254, TMSB15A, TOP6BL, TRPV6, TTC4, VGF, WDR91, ZBTB6, ZNF134, ZNF492, ZNF532, ZNF552, ZNF747
